Genes Down-Regulated In Expression In 12 Wk R6/2 HD Mice (Set1) GSE9803
Mus musculus, Enrichr library HDSigDB Mouse 2021

Study: GSE9803
Set type: gene signatures collected for Huntington's disease research
Resource: https://www.hdinhd.org/

Genes (1665):
Abca3, Abcb9, Abcc10, Abcc12, Abcc8, Abhd1, Abhd14a, Abhd17a, Abi1, Abi2, Abi3bp, Ablim2, Acat2, Acbd4, Ackr2, Ackr4, Acly, Aco2, Acrbp, Acta1, Actn1, Actn2, Acvr1, Acvr1c, Acvrl1,
Acy1, Adam11, Adam12, Adam22, Adam23, Adamts15, Adamts2, Adamts3, Adcy1, Adcy2, Adcy5, Adcy9, Adcyap1, Add2, Adgra2, Adgrb1, Adgrb2, Adhfe1, Adora1, Adora2a, Adra2b, Adra2c, Adrb1, Aff3, Agap1,
Agap3, Agbl5, Agfg2, Ago4, Agpat1, Ahdc1, Ahnak, Aifm3, Ajap1, Ajm1, Ak5, Akap5, Akap8l, Akap9, Akt2, Akt3, Alas2, Alcam, Aldh1a3, Aldh1l1, Aldoc, Alk, Amigo1, Ampd3, Amz1,
Angel2, Ank3, Ankra2, Ankrd11, Ankrd13b, Ankrd33b, Ankrd35, Ankrd50, Ankrd63, Anks1b, Anks3, Ano8, Ap1ar, Ap1s1, Apc, Apcdd1, Aqp4, Araf, Arap2, Arc, Arel1, Arf3, Arfip2, Arg2, Arhgap10,
Arhgap20, Arhgap31, Arhgap32, Arhgap33, Arhgap4, Arhgef15, Arhgef2, Arhgef7, Arhgef9, Arid3b, Ark2c, Arl15, Arl4d, Armc9, Arpp19, Arpp21, Arrb1, Asb11, Ash1l, Asic1, Asic2, Asic4, Aspa, Asphd1, Asphd2,
Asrgl1, Atf6, Atl2, Atp11b, Atp1a1, Atp1a2, Atp1b2, Atp2a2, Atp2b1, Atp2b2, Atp6v1c2, Atp6v1e1, Atp6v1h, Atp8b2, Atxn1, Atxn2, Auts2, Avpi1, Axin2, B3gnt2, B4galnt1, B4galt2, B4galt6, Baalc, Baiap2,
Bank1, Baz1a, Bbs2, Bcan, Bcl11b, Bcl2, Bcor, Bcorl1, Bcr, Bdnf, Blvrb, Bmp2, Bmp7, Bnip5, Bola2, Bora, Brd8, Brdt, Brinp1, Brk1, Brms1, Brsk1, Brwd1, Bsn, Btbd17,
Btg2, Bzw2, C1ql3, C1qtnf12, C1qtnf4, C2cd2l, C2cd5, Cabp1, Cabp7, Cacna1a, Cacna1c, Cacna1g, Cacna1h, Cacna2d3, Cacnb1, Cacnb3, Cacng1, Cacng2, Cacng3, Cacng4, Cacng6, Cadm2, Cadm3, Calm1, Caln1,
Camk1d, Camk1g, Camk2a, Camk2b, Camk2n1, Camk4, Camkk1, Camkk2, Camkv, Carns1, Casp1, Casq2, Cbfa2t3, Cbr3, Cbx6, Ccdc134, Ccdc24, Ccdc28b, Ccdc74a, Ccdc80, Ccdc85b, Ccdc88c, Cckbr, Ccl25, Ccl28,
Ccm2, Ccnb2, Ccnd2, Ccng2, Ccni, Ccnjl, Ccno, Ccnyl1, Cd164l2, Cd276, Cd4, Cd72, Cdc25b, Cdc40, Cdc42ep3, Cdh13, Cdh4, Cdh9, Cdhr1, Cdk10, Cdk16, Cdk19, Cdk2ap1rt, Cdk5r1, Cdk5r2,
Cdk5rap3, Cdkn1a, Ceacam2, Cebpa, Celf1, Celf2, Celsr2, Cemip, Cenpw, Cep128, Cers1, Ces5a, Cfap300, Cfp, Cgref1, Chga, Chgb, Chid1, Chn1, Chrdl1, Chrm1, Chrna4, Chrng, Chst1, Chst11,
Chst15, Chst2, Chsy3, Ciart, Cinp, Cit, Ckb, Clcn2, Cldn5, Clip4, Clptm1, Clspn, Cltb, Cltc, Cmtr1, Cnih2, Cnksr2, Cnr1, Cntf, Coa5, Coch, Col19a1, Col20a1, Col4a1, Col4a2,
Col6a1, Copg1, Cops7b, Coro1a, Coro2a, Coro2b, Cox6a2, Cpd, Cped1, Cplx2, Cpne6, Cpne9, Cpped1, Crabp2, Cracdl, Creg2, Crh, Crhbp, Crip2, Crlf2, Crocc, Crtc1, Crybg3, Crym, Csdc2,
Csnk1g2, Csnk2a1, Cspg5, Csrnp3, Cst6, Ctnnd2, Ctsb, Cttnbp2, Ctxn1, Cx3cl1, Cxcl12, Cxcl14, Cxxc5, Cyfip2, Cyld, Cyp46a1, Cystm1, Cytip, Daam1, Daam2, Dab1, Dab2ip, Dact2, Dagla, Dbp,
Dbx2, Dcaf17, Dclk1, Dclk3, Dctpp1, Dcxr, Ddah1, Ddb2, Ddit3, Ddit4l, Ddn, Ddx11, Ddx42, Deptor, Desi1, Dgkb, Dgkz, Dglucy, Dhcr24, Dhcr7, Dhrs3, Diaph2, Dio2, Dipk1a, Diras1,
Diras2, Disp2, Dkk3, Dkkl1, Dlg2, Dlgap1, Dlgap2, Dlgap3, Dlgap4, Dlk2, Dmkn, Dmpk, Dmtn, Dnah1, Dnai4, Dnajc2, Dnajc8, Dnase1l2, Dnm2, Dnmt3a, Dnpep, Doc2a, Dock3, Dock4, Dok3,
Dok5, Dpf1, Dpy19l1, Dpy19l3, Dpysl2, Drc12, Drd1, Drd2, Drosha, Dtna, Dtnb, Dusp1, Dusp12, Dusp14, Dusp18, Dusp7, Dym, Dynll1, Ecel1, Edaradd, Efhd1, Efhd2, Efna3, Efnb3, Egfl7,
Egfl8, Egr1, Egr2, Egr3, Egr4, Eif2d, Eipr1, Elapor1, Elmo1, Elmo2, Elmod1, Elovl1, Elovl2, Emc3, Eml2, Emp2, Enc1, Eng, Enho, Enpp4, Epas1, Epb41, Epha10, Epha4, Epha8,
Ephb3, Epop, Epor, Epyc, Erbb2, Erc2, Erf, Esam, Esco1, Etnk1, Eva1a, Extl1, Eya3, Ezh2, Fa2h, Fabp5, Fads1, Fads2, Fam107a, Fam110b, Fam110d, Fam131a, Fam131b, Fam151a, Fam163b,
Fam184b, Fam20a, Fam20c, Fam43a, Fam53b, Fam78a, Fam98c, Fancb, Fancd2, Farp2, Fasn, Fbf1, Fblim1, Fbln5, Fbxl16, Fbxl19, Fbxo32, Fbxo41, Fbxw7, Fbxw8, Fcgr2b, Fcho1, Fdft1, Fezf2, Ffar2,
Fgb, Fgf11, Fgf3, Fgfr3, Fgfrl1, Fhit, Fhod1, Fibcd1, Fig4, Fjx1, Fkbp2, Flnb, Flrt1, Flrt3, Flt1, Fn1, Fn3k, Fnbp1, Fnbp1l, Fos, Foxg1, Foxn2, Foxo1, Foxo3, Foxp1,
Frg1, Frmpd3, Frrs1l, Fscn1, Fst, Fstl1, Fstl3, Fut9, Fxyd5, Fzd3, Gabra4, Gabrd, Gabrg3, Gadd45b, Gadd45g, Galnt18, Gamt, Garem1, Gas2l1, Gas7, Gask1b, Gatad1, Gbf1, Gcnt2, Gdf1,
Gdpd5, Gfm2, Gfod1, Gfra2, Gfus, Gga2, Ggt6, Gipc2, Git1, Gja1, Glce, Gli3, Glrx2, Glul, Gmeb1, Gmpr, Gnao1, Gnb2, Gnb5, Gng7, Gnl1, Gnl2, Gp1bb, Gpam, Gpat2,
Gpcpd1, Gpd1, Gpm6b, Gpr12, Gpr146, Gpr153, Gpr155, Gpr158, Gpr26, Gpr6, Gpr68, Gpr83, Gpr88, Gprin3, Gpt, Gpx3, Gpx6, Gria3, Gria4, Grid1, Grik2, Grik5, Grin1, Grin2b, Grin2c,
Grk5, Grm1, Grm2, Grm3, Grm4, Grm5, Gsg1l, Gsk3b, Gsta13, Gstm2, Hacd2, Hapln1, Havcr1, Hbegf, Hdac11, Hdac5, Hebp1, Hecw2, Helq, Hes5, Hey1, Hivep2, Hk3, Hkdc1, Hlf,
Hmgb3, Hmgcr, Hmgcs1, Hmgn2, Hnrnpdl, Homer1, Hpca, Hpcal1, Hpcal4, Hpn, Hps1, Hps4, Hras, Hrh3, Hrk, Hs3st1, Hs3st2, Hs3st4, Htr1d, Htr4, Htra1, Hvcn1, Iah1, Icam5, Ice1,
Id2, Id3, Id4, Idi1-ps1, Ido1, Ier5, Ier5l, Ift27, Igbp1, Igf1, Igfbp4, Igfbp5, Igflr1, Ighg1, Ighm, Igkc, Igsf21, Igsf8, Igsf9, Igsf9b, Ikzf4, Il17rc, Il18, Il18r1, Il33,
Ilrun, Inf2, Inhba, Inpp5j, Inppl1, Insig1, Insl5, Insrr, Ints13, Ints6l, Ippk, Iqgap2, Iqsec1, Iqsec2, Irak1, Irf8, Itga4, Itga5, Itga9, Itgax, Itpka, Itpr1, Ivns1abp, Jag1, Jcad,
Josd1, Jph3, Jph4, Jsrp1, Jun, Junb, Kalrn, Kank3, Katnal2, Kazn, Kbtbd11, Kcna1, Kcna2, Kcna4, Kcna6, Kcnab1, Kcnab2, Kcnb1, Kcnc1, Kcnd2, Kcnf1, Kcnh3, Kcnh5, Kcnip2, Kcnip3,
Kcnj4, Kcnj6, Kcnk1, Kcnk2, Kcnk3, Kcnk4, Kcnk9, Kcnma1, Kcnq2, Kcnq3, Kcnq5, Kcns2, Kcnt1, Kcnv1, Kctd1, Kctd15, Kctd16, Kctd17, Kctd4, Kdm3a, Kdm4b, Kdm5c, Kdr, Kif17, Kif1c,
Kif21b, Kif3c, Kif5c, Kifc2, Kirrel3, Kit, Klf10, Klf13, Klf16, Klf4, Klhdc4, Klhl2, Klhl40, Klk5, Klk6, Kremen1, Krt222, Lamp5, Lca5l, Lcat, Lce3c, Lcorl, Ldhd, Ldlr, Ldlrad4,
Lemd1, Lgi2, Lgi4, Lhx2, Lhx6, Limch1, Limd2, Lime1, Limk1, Lin7a, Lin7b, Lingo1, Lingo3, Lipg, Litaf, Lix1, Lmna, Lmntd2, Lmo2, Lmo4, Lmtk2, Lnx1, Loxl4, Lpgat1, Lrch4,
Lrig1, Lrp4, Lrrc4, Lrrc4c, Lrrc71, Lrrc8b, Lrrk2, Lrrn2, Lrrtm1, Lrrtm2, Lrtm2, Lsm11, Lst1, Lxn, Ly6e, Lyl1, Lynx1, Lypd6, Lyrm4, Lzts3, Madd, Mafg, Mal, Malat1, Man1c1,
Map1a, Map3k12, Map3k5, Map4, Map6d1, Mapk1, Mapk8ip1, Mapkapk3, Mapre2, Marchf4, Mark2, Mas1, Mast3, Matk, Mbd3l1, Mbnl2, Mbp, Mbtd1, Mbtps1, Mcam, Mchr1, Mcoln1, Mcts1, Mdga2, Meak7,
Mef2c, Meg3, Megf11, Mei1, Meltf, Metrn, Mfap3l, Mfge8, Mfsd2a, Mgat4b, Mgat5b, Mgll, Mical2, Micall1, Minar2, Mink1, Mir138-2, Mknk2, Mkrn1, Mllt10, Mllt6, Mlph, Mmd2, Mmp17, Mmp24,
Mmp9, Mn1, Mobp, Mocos, Mogat2, Mospd3, Moxd1, Mpp7, Mppe1, Mpped1, Mprip, Mras, Mrtfb, Msl1, Msmo1, Msra, Mtcl1, Mtg2, Mtm1, Mtpn, Mttp, Mvd, Mxd1, Mxd4, Mxra8,
Mybl2, Mycn, Myh10, Myh14, Myh6, Myh7, Myh7b, Myo18a, Myo1b, Myo3b, Myo5a, Myo5b, Myrip, Myt1l, N4bp3, Nab2, Nap1l1, Napa, Napb, Nat14, Nat8l, Nav1, Nav2, Naxd, Nbea,
Ncan, Nckap1, Nckap1l, Ndfip2, Ndnf, Ndor1, Ndst1, Necab1, Necab2, Necab3, Nedd4l, Nefm, Neto1, Neto2, Neurod2, Nexn, Nfatc2, Nfic, Nfx1, Ngef, Nhp2, Nhsl2, Nin, Nip7, Nkd2,
Nktr, Nlgn1, Nmt2, Noct, Nol4l, Nomo1, Nos1, Npas1, Npas2, Npas4, Npl, Nptx1, Nptx2, Nptxr, Npy, Nr1d1, Nr2f6, Nr4a1, Nrarp, Nrcam, Nrep, Nrgn, Nrip1, Nrn1l, Nrp1,
Nrp2, Nrsn1, Nrtn, Nrxn3, Nsd3, Nsmf, Ntm, Ntng1, Ntng2, Ntrk2, Ntrk3, Ntsr2, Nucb2, Nudt18, Numa1, Numbl, Nup35, Nupr1, Nwd2, Nxph1, Nxph3, Ocrl, Odf2, Ogfrl1, Olfm1,
Opcml, Opn3, Oprk1, Orc1, Osbp2, Osbpl3, Osbpl8, Osmr, Otof, Otud7a, Otulinl, Ovgp1, Oxct1, Oxgr1, P3h3, P4ha1, Pacs1, Pacsin1, Pacsin2, Padi2, Palm, Pamr1, Pantr1, Papss2, Paqr9,
Pars2, Parvb, Pbx2, Pcdhac1, Pclo, Pcmtd1, Pcp4, Pcp4l1, Pcsk2, Pcsk5, Pde10a, Pde1b, Pde2a, Pde7b, Pde8a, Pdgfa, Pdlim7, Pdp1, Pdpk1, Pdxk, Pdyn, Pdzd2, Pdzrn3, Peli2, Penk,
Per1, Per3, Pfkp, Pgam2, Pgbd5, Phactr1, Phactr3, Phex, Phf24, Phka2, Phkg1, Phyhip, Pi4ka, Pip5k1c, Pip5kl1, Pipox, Pirt, Pitpnb, Pitpnc1, Pitpnm2, Pitpnm3, Piwil2, Pkig, Pla2g4b, Plat,
Plcb1, Plch2, Plcxd1, Plcxd3, Plec, Plekha5, Plekhg4, Plekhg5, Plk2, Plk5, Plp1, Plpp3, Plxdc1, Plxna2, Plxnc1, Plxnd1, Pmepa1, Pmp22, Pmpca, Pnp, Pofut4, Polb, Polg, Pop1, Porcn,
Postn, Pou3f1, Ppargc1b, Ppfia4, Ppm1f, Ppp1ca, Ppp1cb, Ppp1r12b, Ppp1r12c, Ppp1r16b, Ppp1r1a, Ppp1r1b, Ppp1r37, Ppp1r3c, Ppp1r3g, Ppp1r7, Ppp1r9a, Ppp2ca, Ppp2r2a, Ppp2r2c, Ppp2r2d, Ppp3ca, Ppp3cb, Ppp3r1, Ppt1,
Pptc7, Pradc1, Prag1, Prelid3a, Prex1, Prima1, Prkca, Prkcb, Prkce, Prkcg, Prkcz, Prkd1, Prkg2, Prmt8, Prodh, Prom1, Prpf40b, Prr18, Prrt1, Prrt3, Prss23, Prss56, Prxl2b, Psd, Psd3,
Psd4, Psip1, Pstpip2, Ptcd1, Ptch1, Ptch2, Ptges3l, Pthlh, Ptk2b, Ptk6, Ptms, Ptn, Ptp4a2, Ptpn5, Ptprd, Ptprt, Ptprz1, Pttg1ip, Puf60, Purb, Pus7l, Pwwp2b, Pxdn, Pxmp4, R3hdm1,
Rab11b, Rab15, Rab26, Rab27b, Rab36, Rab3d, Rab40b, Rab40c, Rab6b, Rabgap1l, Rabl6, Rad52, Rad54b, Rai1, Ramp1, Ramp3, Ranbp2, Ranbp3l, Rangrf, Rap1gap, Rap1gap2, Rap2b, Rarb, Rarres2, Rasd1,
Rasd2, Rasgef1a, Rasgef1b, Rasgef1c, Rasgrf2, Rasgrp1, Rasgrp2, Rasl10a, Rasl10b, Rasl11b, Rassf3, Rbck1, Rbfox1, Rbfox3, Rbm25, Rbm33, Rbm34, Rbms3, Rbp4, Rcan2, Rcn1, Reep1, Rem2, Retn, Rfc5,
Rflnb, Rfx4, Rgcc, Rgs10, Rgs11, Rgs14, Rgs2, Rgs20, Rgs4, Rgs7, Rgs7bp, Rgs9, Rhbdl3, Rhobtb2, Ric8b, Rilp, Rilpl1, Rims1, Rims2, Rims3, Rin1, Rmnd5b, Rnd2, Rnf112, Rnf144a,
Rnf157, Rnf166, Rnf207, Rnf8, Robo3, Rock2, Ror1, Rorb, Rph3a, Rprml, Rps6ka2, Rps6ka3, Rps6ka4, Rps6ka5, Rpsa, Rragd, Rras, Rreb1, Rrp7a, Rsph10b, Rspo1, Rspo2, Rtkn, Rtn4, Rtn4rl1,
Rtn4rl2, Runx1t1, Rxrb, Rxrg, Ryr1, Ryr3, Sacs, Samd1, Sap25, Sbk1, Sbno1, Sbsn, Scara3, Scarb1, Scart1, Schip1, Scmh1, Scn2b, Scn4b, Scn7a, Scn8a, Scrn1, Scrn3, Scube3, Scyl3,
Sdc3, Sdf4, Sdha, Sdk2, Sdr39u1, Sec14l1, Sec14l2, Sec14l3, Selenoi, Sema4a, Sema5a, Sema5b, Sema6d, Sema7a, Septin11, Septin3, Septin5, Sertad1, Setdb1, Sez6, Sfswap, Sftpc, Sfxn1, Sfxn3, Sgk3,
Sgpp2, Sgsm2, Sgtb, Sh2d5, Sh3bgrl2, Sh3bgrl3, Sh3gl3, Sh3pxd2a, Sh3rf2, Sh3rf3, Sh3tc1, Shank3, Shb, Shc3, Shcbp1l, Shf, Shisa2, Shisa7, Shisa9, Shkbp1, Shroom2, Sidt1, Sik3, Sinhcaf, Sipa1l1,
Sipa1l3, Sirt7, Ski, Skil, Slc13a3, Slc16a4, Slc16a6, Slc17a7, Slc17a9, Slc1a2, Slc1a3, Slc22a3, Slc22a8, Slc24a2, Slc24a4, Slc25a23, Slc25a3, Slc25a37, Slc30a3, Slc35d3, Slc35f3, Slc37a4, Slc40a1, Slc41a1, Slc4a11,
Slc4a4, Slc68a1, Slc6a6, Slc6a8, Slc7a14, Slc8a2, Slc8a3, Slc9a1, Slc9a5, Slmap, Slx4ip, Smad3, Smad7, Smarcd1, Smarcd3, Smg5, Smim7, Smpd3, Smpd4, Smurf1, Snapc4, Snn, Snph, Sntb2, Sntg2,
Socs2, Socs5, Socs7, Sorbs2, Sorcs1, Sorcs2, Sorcs3, Sorl1, Sort1, Sowahb, Sox12, Sox9, Spata13, Spata2l, Speg, Spint1, Spmap2, Spock3, Spon1, Spry2, Sptbn1, Sptbn2, Srcin1, Srebf2, Srf,
Srgap2, Srm, Srpk1, Srrm3, Ssbp2, Ssbp3, Ssbp4, Sst, Sstr2, Sstr4, St3gal2, St3gal5, St6gal2, St8sia2, St8sia3, Stac3, Stard10, Stard4, Stau2, Stc1, Stk32a, Stk32c, Stmn4, Stox2, Strbp,
Strn, Stx1b, Stx3, Stx8, Stxbp5l, Sugp2, Sun2, Sv2b, Sycp2, Sympk, Syn2, Syndig1l, Syne1, Syne4, Synm, Synpo, Synpo2, Synpr, Synrg, Syt1, Syt12, Syt17, Syt2, Syt7, Syt9,
Tacc1, Taf10, Taf4, Tafa1, Tafa5, Tagln, Tamalin, Tanc2, Tbc1d10c, Tbc1d30, Tbc1d8, Tbc1d9b, Tbce, Tbl1xr1, Tcaf1, Tcf25, Tcf7, Tdrp, Tecpr1, Tef, Tenm2, Tenm4, Tesc, Tex48, Tfrc,
Thbs3, Them6, Thra, Thrsp, Thsd7a, Tial1, Tiam1, Tiam2, Timp4, Tlcd4, Tle1, Tle2, Tle5, Tle6, Tlk1, Tlnrd1, Tmeff1, Tmeff2, Tmem100, Tmem109, Tmem114, Tmem116, Tmem121b, Tmem132a, Tmem132d,
Tmem151b, Tmem158, Tmem164, Tmem176a, Tmem191, Tmem201, Tmem256, Tmem38a, Tmem44, Tmem94, Tmod1, Tmpo, Tmprss2, Tmprss6, Tnfrsf19, Tnfrsf25, Tnik, Tnnc1, Tnnt1, Tns1, Tns2, Tpcn1, Tpm1, Tpm2, Tppp,
Tpst1, Traf5, Traip, Trak1, Trank1, Trib3, Tril, Trim46, Trim9, Trio, Trmt6, Trmt61a, Trpc3, Trpc6, Tspan2, Tspan5, Tspan7, Tspan9, Tspoap1, Ttc19, Ttc3, Ttc38, Ttc39b, Ttc8, Ttl,
Ttll11, Ttll3, Ttll7, Ttpa, Ttyh1, Ttyh3, Tub, Tuba4a, Tubb2b, Tubb3, Tubgcp5, Tyro3, Ube2b, Ube2g2, Ube2ql1, Ubn2, Ubtf, Ucp2, Uggt1, Ugt3a2, Uhrf1, Umad1, Unc13a, Unc5b, Usf2,
Usp2, Usp28, Usp43, Usp7, Uvssa, Vash1, Vat1l, Vip, Vkorc1l1, Vps33a, Vps37b, Vrk1, Vstm2b, Vti1b, Vwa1, Wac, Wdr33, Wdr37, Wdr54, Wipf3, Wipi1, Wnt4, Wnt7a, Wnt8b, Wnt9a,
Wsb2, Wscd2, Wwc1, Wwp1, Xkr8, Xpr1, Ybx3, Yipf1, Yjefn3, Ykt6, Ypel1, Ypel2, Ywhaz, Zbtb10, Zbtb17, Zbtb18, Zbtb4, Zbtb7a, Zbtb8a, Zdhhc12, Zdhhc14, Zdhhc18, Zdhhc22, Zdhhc6, Zeb1,
Zeb2, Zfand2b, Zfat, Zfp91, Zfpm1, Zfyve28, Zglp1, Zmat4, Zmiz1, Zmiz2, Zmym3, Zmynd8, Znrf1, Zswim5, Zswim6
